Organism: Homo sapiens
Source: Harmonizome dataset LINCS L1000 CMAP Signatures of Differentially Expressed Genes for Small Molecules
Set type: small molecule perturbation
Association: gene-small molecule associations by differential expression of gene following small molecule perturbation
Measurement: gene expression by L1000 assay

Increased expression (38):
ANK3 DSP SCGB1D2 NPY1R CLDN10 SYT1 EPS8 IFI27 NR2F2 GNPTAB FXYD3 MYBPC1 ERBB3 TRIM33 RAB11FIP1 ABHD4 GRAMD1C CDKN1B PLCB1 TUSC3 ELF5 NRGN OXTR ADRB2 MYO6
SFRP1 TGFBR3 HCAR3 UBXN4 PCM1 SERPINA5 EGR3 SGCB ARID5B PRAME LY6E EGR1 GAS7

Decreased expression (24):
- 1060P11.3
- ACTN1 (actinin alpha 1)
- ASNS (asparagine synthetase (glutamine-hydrolyzing))
- ATP2A3 (ATPase sarcoplasmic/endoplasmic reticulum Ca2+ transporting 3)
- BASP1 (brain abundant membrane attached signal protein 1)
- CAPG (capping actin protein, gelsolin like)
- CCND2 (cyclin D2)
- CDC25A (cell division cycle 25A)
- COX7B (cytochrome c oxidase subunit 7B)
- FCGBP (Fc gamma binding protein)
- JMJD6 (jumonji domain containing 6, arginine demethylase and lysine hydroxylase)
- MAT2A (methionine adenosyltransferase 2A)
- MCAM (melanoma cell adhesion molecule)
- MSMO1 (methylsterol monooxygenase 1)
- MSN (moesin)
- NDUFB1 (NADH:ubiquinone oxidoreductase subunit B1)
- PLAC8 (placenta associated 8)
- PLOD2 (procollagen-lysine,2-oxoglutarate 5-dioxygenase 2)
- PNP (purine nucleoside phosphorylase)
- SCD (stearoyl-CoA desaturase)
- SDC1 (syndecan 1)
- SLIRP (SRA stem-loop interacting RNA binding protein)
- SPP1 (secreted phosphoprotein 1)
- TIMM8B (translocase of inner mitochondrial membrane 8 homolog B)

Gene set: BRD-K12184916_NVP-BEZ235_BT20_3_h_10_um
